Silenced gene: ZNF544
Species: Homo sapiens
Database: CM4AI KOLF21J CRISPRi Gene Perturbation Atlas, Harmonizome

Up-regulated genes (241):
RBM15 ZFPL1 CPA5 CCN5 CASP5 RFPL3 MEIG1 SPHK2 ADRA2A CARMIL1 VSIG1 GPRC5D TMEM273 SSH2 BCL2L15 SIAH3 MYADML2 CACNG1 PCDHGC5 CCL17 RSU1 H3C13 KCNT1 CPNE8 PSCA
RXFP4 GDAP2 TUBA3D PAK4 LAMB2 H3-5 CRAT CD274 PI4KB METTL24 COL11A2 CASP4 MS4A8 COG8 SH3TC1 OR52E4 ASCL2 FGF17 RAB40A TRPM8 PPP1R14C GLCCI1 MYH6 APAF1 MAMLD1
PIK3C2G GPR146 PERM1 TMEM235 NPBWR1 ZNF467 POU4F1 SLC5A4 ATP5F1A PTPN13 CCNA1 TMEM132D VSX2 AMIGO3 VCX CYP21A2 CYLC2 DSG2 PRRG4 FAM9C BNC1 NACC2 DCAF8L2 TNFRSF13B ASB17
TMIGD3 MYOM2 SPEGNB APBA2 TMEM255A OR2AT4 TMEM270 ZNF366 NPR3 ZGRF1 SULT2A1 SLFN12 OR10G4 PRG3 CYP3A4 OCM2 P2RY10 TEX52 NOTCH2NLA GASK1A PRH2 ARHGDIG HNRNPC ABCA13 FBXL8
CHEK2 SLC51B SEMA5A MSMP CRTAM BTNL8 TENT5D CALML4 MFAP5 ABCA9 CYP2D6 NKPD1 ARSF VWA7 MOSMO DIRAS3 LOC107986837 ETFA TCAF2 GPR149 ASB15 FAM81B DCDC2B RAB40AL MYO9B
WNT11 ACTR3C CNTF WNK4 TGM4 KCNJ9 ELFN2 KHDC3L EBLN1 LGALS12 C8orf48 TPTE PRR18 ACKR5 HMGB2 TRIML1 ASB4 ATRX MIA FAM181B WNT7B OR2L2 MOBP TBPL2 SPMIP10
CYFIP2 CD300A TEX53 PPDPFL NWD2 RTL5 GLYATL3 GGT1 NIPAL4 MLANA CFAP276 ZBTB41 GNPDA2 ZC3H11C SLC6A4 CERKL DYNLT2 OR2T8 MTPAP ADGB NKX6-2 MYNN INSYN1 LURAP1L GOLGA8R
PSMD13 SPC24 NUP214 CYSLTR1 ACSL5 CRYBG2 EXOC3L1 SLC10A6 ARL13A SFTA2 GZMM MIP ZBTB40 TBATA SLC22A16 MRPL22 RD3 SLC6A12 PRRX1 ABCF3 IHH NCKAP1L FAM117A FAM153A TLE3
OTOF SYNGR4 PHOSPHO1 FAM90A26 CD5 SLC38A3 OVOL1 MROH5 CCR7 FAM90A11 NGB RAET1E MS4A13 G6PC1 SUFU MTCP1 BEX3 OR5B2 MAEL ACAD9 SDR39U1 C11orf96 SPIDR ANXA8 NT5C1A
BCAS1 LOC122455342 SCN3B HAS1 DNAAF1 CSPG5 FBXW12 DLX4 TM7SF2 CTAG2 SLC22A25 CCDC9B ZMIZ2 NLRP1 ISLR OR2J2
